# CREBL2

Organism: Homo sapiens
Source: CM4AI KOLF21J CRISPRi Gene Perturbation Atlas, Harmonizome

Up-regulated genes (225):
ABCA4, ABRA, ACSBG2, ADAM32, ALDH1L1, ANKAR, ANKZF1, ARHGAP29, ARL5C, ARR3, ART1, ASNS, AVPR1A, BRME1, BTG4, C17orf113, C19orf67, C1QTNF8, C5orf47, C7, C8G, CAMK2B, CARNMT1, CCDC78, CCN6,
CD5, CDH19, CEACAM21, CES4A, CFAP157, CHD8, CHRND, CHTF8, CIDEC, CIMIP3, CIMIP6, CIMIP7, CKM, CNTN2, COMMD10, COPG2, COXFA4L3, CTCFL, CYLC1, CYP1A1, CYP26A1, DDX23, DES, DHRS7B, DNAH10,
DPH6, DSG1, DUOXA1, EGR2, EIF5AL1, EPGN, ERICH6, ETAA1, F2, FABP1, FAM167B, FAM240A, FAM43B, FAP, FCGR2A, FMOD, FUT6, GABRA6, GALNT9, GAPDHS, GCC1, GCOM1, GDF6, GFAP, GNLY,
GOLGA6L7, GPR132, GPR6, GPR75, GPRC5D, GSTT2, H4C13, HEPH, HIF3A, HIGD1A, HLA-DQA1, HLF, HOXC5, HRH4, HSD17B4, IDO2, IL17REL, INVS, IRX5, KASH5, KCNA1, KCNA2, KCNJ15, KCNK7, KCNT1,
KIAA1755, KLF5, KLHL33, LAMTOR5, LGSN, LOC107986837, LPA, LRRC71, LRRN4, LY6S, MGAM, MMP19, MT1A, MYO1G, MYOC, NAA10, NAT2, NHERF4, NIM1K, NPAS4, NPIPA3, NR5A1, NRBP1, NRIP3, NT5C1B,
NYAP1, OASL, OR14A16, OR1L6, OR2A25, OR51M1, OR5P3, OR6F1, OR7D2, OR8A1, OR9H1, OSBP, OSTN, PAIP1, PAX9, PCDHA2, PCDHGA12, PCDHGB2, PDC, PDE2A, PDE6C, PHF24, PIK3R6, PLA2R1, PLCZ1,
POLR2J2, PPBP, PRDM6, PRR35, PSD4, PSG9, PSORS1C1, PTEN, RD3, RECQL, RPL36AL, RSPH4A, RTN4RL1, RUFY3, SALL4, SCG2, SELPLG, SERPINB11, SERPINB13, SERPINB3, SERPINB8, SERTM1, SERTM2, SHISA5, SIRPB2,
SLC13A2, SLC22A25, SLC22A8, SLC25A31, SLC28A3, SLC32A1, SLC45A2, SLC4A4, SLC5A8, SLC6A7, SLCO1B3, SLITRK1, SMIM31, SNTA1, SOAT2, SOX21, SPATA25, SPATA46, SPDYE9, SPINK4, SPINK6, SRGN, SRL, SRSF4, STX19,
TACR2, TBX3, TCFL5, TEX13C, TGM1, TIMD4, TLX3, TMEM52B, TNFRSF12A, TPPP, TRPV3, TSSK1B, UBXN7, USP26, VCP, WDR19, WNT4, WNT9B, XCR1, YIPF7, ZCCHC12, ZFAND2A, ZNF474, ZNF705D, ZNF726
